Organism: Mus musculus
Source: Enrichr library RNA-Seq Disease Gene and Drug Signatures from GEO
Set type: genes differentially expressed between conditions of a GEO RNA-seq study
Resource: http://www.ncbi.nlm.nih.gov/geo/

Up-regulated or higher (498):
Trac, Ddx3y, Znrf2, Dock11, Rpl23a, Plec, Tecpr1, Itm2c, Tle3, Il27ra, Ifi206, Cd52, Elf4, Klf2, Btg1, Macf1, Tgoln1, Akna, Rpl5, Mcl1, Rplp1, Itga6, Rps21, Lsp1, Nfkb1,
Igfbp4, Dnaja1, Pdcd1, Selplg, Rpl14, Il2rb, Rps7, Rassf2, Rps16, Arpc2, Ptprcap, Il7r, Rpl15, Arf3, Myo1f, Rpl28, Rpl18a, Gng5, Sh2d3c, Arhgap45, Ttc39b, Gm8624, Tap1, Ets1, Card11,
Esyt2, Rnf213, Lasp1, Sorl1, Fau, mt-Nd3, Eef1b2, Ripor2, Oaz1, Mknk2, Kif21b, Gvin4, Rps4x, Icos, Rpl35a, Als2cl, Zyx, Nkg7, Tmsb4x, Tsc22d4, Rack1, Lnpep, Tnfsf8, Sostdc1, Sec16a,
Tln1, Card6, Ms4a4b, Prag1, Foxk1, Rac2, Gvin3, Tes, Evl, BC005537, Ctsd, Capzb, Bach2, Bcl9l, St3gal1, Pak2, Mllt6, Gimap8, S1pr4, Rpl35, Myh9, Calm1, Ccr7, S100a11, Rps5,
Rpl31, Zfp36l2, Ptp4a2, Rpl36-ps12, Ppia, Hsp90ab1, Frmd8, Cmip, Cflar, Mob3a, Itga4, Spn, Sesn3, Pdcd6ip, Rpl32, Rps2-ps10, Nfatc2, Sh3bgrl3, Kcnab2, Fmnl1, Tnfrsf1b, Rpl19, Rps14, Msn, Peli1,
Gramd4, Ifi213, Cyfip2, Tpm3, Rpl26, Slx1b, Setx, Rpsa-ps2, H2-D1, Fkbp4, Tgfbr2, Rpl12, Mrtfa, Clec2d, Madd, Il6ra, Stk17b, Cdc42se1, Zfp831, Cytip, Rflnb, Hbb-bs, Ube2r2, Tgtp2, Ube2h,
Cd27, Cnn2, Actb, B2m, Serf2, Id2, Tmsb10, Nt5e, Rpl36a, Rpl10a, Cotl1, Rpl9, Chd3, Esyt1, Gimap1, Actg1, Rpl24, Mndal, Stk10, Ablim1, Il6st, Maml2, Jund, Myo1g, Ugcg,
Hspa8, Sec62, Runx3, Eeig1, Cd7, Rpl11, Cdk2ap2, Rpl8, Pim1, Celsr1, Rere, Ipcef1, Kbtbd11, Zdhhc18, Rps29, Ifi203, Pfn1, Ubb, Kmt2d, H2-Q7, Capn1, Itpkb, Cblb, Izumo1r, Kmt2c,
Bin1, Cap1, Lax1, Tgfb1, Pabpn1, Samhd1, Sting1, Tbx21, H2-Q4, Ltb, Prkd2, Pde2a, Rgs3, Lbh, Kmt2e, Ptges3, Pik3cd, Ppp1r18, Map4k4, Uba52, Vim, Xpo7, Sipa1, Irf2bp2, St13,
Rps23, Egr1, Crebrf, 9930111J21Rik2, Ctdsp2, Sp100, Rpl4, Elk3, Mark2, Rasgrp2, Prkch, Rpl13a, Rps10, Pitpnc1, Zfp217, Tut4, Rpl18, Atp2a3, Wipf1, Rassf5, Gimap4, Syt11, Ephx1, Shisa5, Chsy1,
Cdc42, Tpt1, Kdm5b, Crebbp, Arhgef2, Wdr1, Actr2, Nsd3, Fxyd5, Gvin2, Abca2, Tmbim6, Chordc1, Rpl27-ps3, Tapbp, Rps15, Eif1, Rpl37a, Rpl39, Art2b, Ywhaz, Dazap2, Ptprc, Arid1a, Grk2,
Cd53, Rin3, Pabpc1, Rpl17, Atn1, Irf2bpl, Rps11, Rpl23, Tmcc2, Anxa6, Ptbp3, Prkar1a, Atp1a1, Rps27rt, Prex1, Rpl6, Il2rg, Sun2, Hvcn1, Pde7a, Slfn1, Utrn, Actr3, Fasn, Rps28,
S1pr1, Ptpn6, Ttc7, Tle5, Rps6, Zfp36l1, Dtx1, Arf6, B4galnt1, Ube2b, Rpl36, Rsad2, Lrp10, Srgn, Add3, Rps27a, Eef1a1, Myl12a, Rnaset2b, Saraf, Fryl, Tgtp1, Rinl, Numa1, Rps3a1,
Klrk1, Arhgef18, Mtrnr2l7, Limd2, Rps15a, Myl6, Gimap6, Rbms1, Dock8, Stat6, Mycbp2, Gtf2i, Ssh2, Rps13, Adgre5, Rpl37rt, Gimap3, Emb, Rpl27a, Abhd2, Sptan1, Plekhg2, Vsir, Ifi209, AW822252,
H2-T23, Ywhab, Tacc1, Dock10, Jak1, Atp1b3, Rpl10, Nup153, Ptpn22, Arl6ip5, Prf1, Stat3, Hsph1, Dpysl2, Sptbn1, Ski, Coro1a, Rps19, Rps24, Leprotl1, Rpl34, Tbc1d10c, H2-Q6, Itgal, S100a10,
Eef1g, Hnrnpf, Retreg1, Stip1, Akap13, Prrc2b, Cpt1a, Nrgn, H2-K1, Fam168b, Ddx5, Rpl30, Rasal3, Eif4ebp2, Galnt6, Ifi47, Ccdc88c, Atp8b2, Dgka, H2ac23, Aak1, Lcp1, Parp14, Rasa3, Cd2,
Vasp, Ankrd44, Ms4a6b, Tet3, Arhgef1, Stat1, Rpl29, Hba-a2, Csk, Treml2, Gramd1a, Gvin1, Cmtm6, Fyn, Nfatc1, Wdr89, Arpc1b, Cyth4, Foxp1, Itgb7, Rps18, Rps17, Cd3g, Rps8, Ctse,
Tbc1d4, Ifi27l2a, Rpl27, Pdcd4, Arhgdib, Rap1b, Rps12-ps3, Cic, Bin2, Hbb-bt, Itgb2, Atf7ip, Rps27, Ikbke, Lpcat4, Pde3b, Prkacb, Rpl21, Rps20, Prex2, Rpl22, Grk6, Grcc10, Atp11b, Nlrc5,
Cd3e, Txnip, Ywhaq, Kmt2a, Bcl2, Arl4c, Tuba1a, Prkcq, Rpsa, Stim1, Trim8, Kif1b, Elovl5, Rab8b, Wdr26, Ccnd2, Atp5mc2, Flna, Lef1, Rpl41, Psd4, Rplp2, Cdc42se2, Rps25, Ptpn18,
Rpl13, Ncoa3, Ppp1r12a, Rps3, Hcls1, Rpl38, Rps9, Ncoa2, Sbno1, Ahnak, Inpp4b, Ccl5, Slfn2, Scml4, Mbnl1, Nek7, Laptm5, Ncor2, Lfng, Gm10275, Ferry3, Sell, Wnk1

Down-regulated or lower (498):
Fus, Apol11b, Rpl15-ps3, Ppm1h, Miga1, Ets2, Rag1, Rps2, Cs, Prrc2c, Xrn1, Gfra1, Hdlbp, Ywhae, Polr2a, Prkcb, Huwe1, Vcp, Lig1, Gm29216, Arsi, Pbrm1, Trbc1, Rfwd3, Vdac1,
Gm7536, Wapl, Ranbp1, Ermap, Gls, Uba1, Pclaf, Ankrd52, Slbp, Nsd2, Gm45062, Smarcc2, Cerk, Ep300, Rpl10-ps3, Ipo5, Trp53inp1, Urod, Rpl17-ps9, Alad, Sh3kbp1, Igkc, Themis, Hjurp, H3f3a,
Cdv3, Rpsa-ps10, Mybl2, Ces2g, Aspm, Slc35d1, Prps2, Cops2, Phf2, Hnrnpab, Ptbp1, Pnp, Cers6, Ewsr1, Atrx, Atp8a1, Chdh, Topbp1, Csnk1a1, Slc16a5, Rbm25, Myh10, Dusp10, Slc38a6, Aqp1,
Gm28439, Mcm7, Eif3b, Cd8a, Atl2, Baz1b, Psip1, Ostm1, Hemgn, Mef2a, Eif4a1, Lig4, Gsk3a, Cyb5a, Add2, Ccnd3, Gm17131, Gm14586, Adam19, Sox4, Srsf2, Slc25a5, Paics, Usp7, Srsf11,
Msh6, Top2a, Pitpnm2, Nap1l1, Kdm5c, Ftl1, Cdk4, Tmem131, Anp32b, Deptor, Tfrc, Hdgf, Thoc2, Gm5641, Tapt1, Gsr, Zfyve28, Bub1b, Cnot1, Gspt1, Ncapg2, Agtrap, Ubc, Gm13237, Drosha,
Itpr2, Rpa1, Nars1, Ddx46, Rps6-ps4, Glcci1, Cd24a, Dhx15, Vps13c, Hnrnpa2b1, Rnf157, Srsf3, Ezr, Bcl7a, Ighg2b, Btg2, Nfatc3, Anapc5, Sptb, Agfg1, Ngp, Ptprf, Trip12, Atp1b2, Cux1,
Luc7l2, Satb1, Picalm, Tspan13, Serbp1, Ubr5, Wdhd1, Smc4, Hmgb3, Notch1, Ssrp1, Rb1, Nedd4, Larp1, Smarca4, Samd14, Cdca3, Lyst, Bmp2k, Ppp2ca, Cnot6, mt-Nd4, Srgap3, Abcb4, Pitrm1,
Ppp1cc, Bsg, Stom, Pcyt1a, Knl1, Pigq, mt-Co3, mt-Nd5, Rpl23a-ps3, Ybx3, Hectd1, Cbx5, Lbr, Eif3a, Rpl10a-ps1, Smc3, Gm16867, Tfdp1, Edem1, Bcl11b, Rpl28-ps1, Cd8b1, Atp13a3, S100a9, Rorc,
Tuba1b, Gm9843, C1galt1, Syt13, Thy1, Hmgb2, Rrm2, Hdgfl3, Atp5f1a, E2f2, Nav2, Gm21596, Cpsf2, Gapdh, Lmo4, Rai1, Stat5a, Supt16, Akap12, Hk1, Myb, GM11518, Dhx9, Marcks, Lars2,
Zeb1, Cbl, Anxa2, Kdm6a, Dido1, Scd2, Bod1l, E2f4, Herc1, Srsf6, Hcfc1, Tubb2b, Arpp21, Pik3r1, Slc43a2, Helz, Med13, Acin1, Macir, Ifngr1, Cep170, Chd9, Lrrc58, Prdx2, Tcp1,
Lgals9, Hsp90aa1, Ranbp10, Eif4g1, Eif2s3x, Csrnp1, Ly6d, Srrm1, Clcn3, Dnah8, Slc4a1, Endou, Ptpn7, Tnfaip2, Colq, Noct, Map4, Snu13, Mpp1, Abcb10, Atp5f1b, Ank1, Slc43a1, Ptma, Ccnb1,
Mcm4, Gm10288, Clspn, Atad2, Srrm2, Mcm3, Dtl, Rag2, Pklr, Serinc3, Ccna2, Snrnp70, Dntt, Ncapd2, Usp9x, Aqp11, Ddb1, Tubb5, Ppp1r15b, Kpnb1, Blvrb, Tubb4b, Rmnd5a, Cnn3, Clic4,
Cul3, Plxnd1, Pabpc4, Arrb1, Ankrd11, Smc2, Atad5, Aars1, Eif4g2, Rps26, Tmpo, Sf3b1, Ucp2, Pa2g4, Gm10175, Minpp1, Nolc1, Hectd4, Rtn3, Tubb2a, mt-Co1, Hmgn2, Cdc6, Ddx3x, Atp2b4,
Gse1, Slc38a2, Acss1, Mxd4, Ipo7, Eps15, Cdca7, Slk, Camk4, Mgat5, mt-Nd2, Prpf8, Usp3, Heg1, Dnmt1, Gm20716, Tmem72, Rdx, Larp4b, Eif4a-ps4, Tcf7, Fam120a, Lmna, Ezh2, Smarca5,
Ly6e, Eef2, Sla, D430041D05Rik, Mcm2, Eaf1, Cpox, Dut, Ace, Caprin1, Zfpm1, Serinc5, Uck2, Brwd3, Pnn, Setd2, Ltf, Ptpn14, Il12rb2, Tacc3, Tpr, Psmd2, Pole, Mcm6, Il2ra,
Mns1, Srsf5, Chd1, Zbed4, Rrm1, Nucleolin, Smc1a, Top2b, Mcm5, Ptcra, Rps15a-ps7, Eif5a, Trp53i11, Uhrf1, Rpl14-ps1, Hba-a1, Clasp1, Hivep1, Aff1, Aco2, Trbc2, Srp72, Ckap5, Rcc2, Tcf3,
Gm10123, Calm3, Edaradd, Fth1, Sla2, Dek, Lrrc8b, Nsg2, Jmjd1c, Lyz2, Ddx6, Npm1, Gm12918, mt-Nd6, Spta1, Notch3, Arhgef10l, Mier1, Nwd1, Epas1, Top1, Kremen1, Gm13611, Cenpe, Dck,
E2f8, Cct2, Fech, N4bp2, Rcsd1, Mki67, Tuba4a, Cxcr4, Odc1, Srsf1, Khsrp, Kif11, Epb41, Cdk6, Desi1, Ranbp2, Hmgb1, Tkt, Dgkd, Spata13, Pag1, Rsrp1, Tcf12, Hnrnpu, Hdac7,
Nabp1, Ybx1, Lmnb1, Ppm1g, Camsap2, Psme4, Anp32e, Ca2, Son, Mprip, Tal1, Rbm3, Fkbp5, Lipa, Kpna2, mt-Nd1, mt-Atp6, mt-Cytb, Cdc27, mt-Co2, Slc43a3, Psmd1, Myo18a, Kidins220, Ccr9,
Xrcc6, Syncrip, Rhoh, Thrap3, Slfn5, Tnk2, Hmbs, Hspa9, Cltc, Pcna, Trak2, Nono, Dennd4c, Anapc1, Metap2, Bclaf1, Btnl10, Hnrnpd, Dennd4a, Nopchap1, Pcbp1, Hnrnpa1, Cdk5rap2

Gene set: Cxcr4 T-cell acute lymphoblastic leukemia (T-ALL) cells Knockout GSE60367
Study: GSE60367
